# GABRP knockdown 96h HCC515

Organism: Homo sapiens
Source: Enrichr library L1000 Kinase and GPCR Perturbations
Set type: genes differentially expressed after knockdown, knockout, mutation or overexpression of the named gene
Resource: https://clue.io/

Up-regulated or higher (300):
ABCB11, ABCC8, ACOXL, ACSBG2, ADAM18, ADAM3A, ADRA1B, ADRA1D, AKAP4, ANGEL2, ANKMY1, ANKRD34C, AP4E1, ASB4, ASCL2, ASIC1, ASIC3, ASMT, ATP11A, ATP2B3, ATP8A2, ATXN3L, AURKC, BMP3, BMP8B,
BRF2, BRIP1, BTC, C14orf93, C1D, C22orf31, CACNA1G, CAPN10, CATSPERG, CC2D1A, CCAR2, CDC23, CDC25C, CDH12, CDK13, CDKN2D, CDT1, CDY1, CEP170, CEP83, CFAP46, CHML, CHRNB3, CHST12, CIAO1,
CKAP2, CLCC1, CNOT2, COL8A1, COPG1, CPAP, CSF2, CST8, CUL2, CWF19L1, CYP2A7P1, DBH, DCTPP1, DMBT1, DNAJA3, DNAJC16, DNPEP, DOCK5, DPF3, DVL2, EDRF1, EHD3, EIF1B, ELAC1, ELF2,
EMX1, ENTPD3, ENTPD7, EPB41L2, ESRRB, EXOC2, EXOG, FAM168A, FAM174B, FARSA, FASTKD3, FBXO4, FNDC11, FOXD3, FSCN3, FSHR, FUBP1, FXN, FYN, GATA3, GC, GCM2, GFM1, GID4, GK2,
GLRA1, GNRH1, GPR135, GRIA4, GTF2A2, GTF3C5, H2AP, H3C6, HACD2, HCRTR1, HGFAC, HJURP, HLA-DRB4, HS3ST3B1, HSPA1A, HTR1D, HTR1E, ID2B, IKBKE, IL9, INVS, IRGC, KANSL3, KCNE1, KDSR,
KIR3DL1, KLHL1, KRT7, LANCL1, LBX1, LIMA1, LIMK1, LMAN2, LOC100507619, LSM7, MAFG, MAGEB4, MAP3K2, MC3R, MCF2L, MCHR1, ME2, MEOX2, MGAT5, MIP, MOS, MRTFA, MTMR7, MTNR1A, MYO7A,
NAT9, NDUFB7, NEK3, NKX2-2, NLE1, NOL10, NOL3, NOL9, NOP16, NPBWR2, NRDE2, NTN1, NUP160, NXF1, NXT1, OAZ3, ODF2, OGG1, OPRM1, OR2F1, OTOF, OTUD4, OTUD7B, P2RX3, PABPC4,
PACC1, PANK2, PARPBP, PAX3, PCDH11X, PCDHA2, PCNX1, PGAP3, PLA2G10, PLSCR2, PLXNA1, PMCHL1, PNPLA6, POLDIP3, POLR1F, POLR3D, POU3F3, PPM1D, PRC1, PSD4, PSMC3IP, PTTG2, PVT1, PXMP2, QTGAL,
RAB11FIP1, RAB14, RAB1A, RAB3GAP2, RAB9BP1, RAD21L1, RBM34, RBM4B, RC3H2, RCOR1, REST, REV1, RFXAP, RGS16, RHOT1, RIN3, RNF185, RNF6, RPL17, RPL39L, RPS14, SCARB1, SCRT1, SEC24B, SETX,
SFSWAP, SGCB, SKP2, SLC17A4, SLC25A30, SLC45A2, SLC6A6, SLC9A3, SLC9D1, SMG6, SMG7-AS1, SMR3A, SNCA, SNHG3, SOX1, SPACA1, SPAST, SPATA1, SPATA31F2P, SPICE1, SPTAN1, SPTBN1, SRC, STAMBPL1, SUV39H2,
TACR3, TAS2R9, TBC1D2, TESK1, TFB1M, TIMM22, TMEM268, TMEM39A, TMOD3, TNIP3, TNMD, TNP2, TOPORS, TRPS1, TSN, TSPAN12, TSSK1B, TTI1, TTI2, TTTY2, TUBGCP5, TXLNG, TXNDC9, UBP1, UCN,
UPK1A, USP14, USP34, VPS53, XCR1, XYLB, YIPF2, ZBTB11, ZC3H13, ZC3H14, ZCCHC14, ZFP64, ZFX, ZNF142, ZNF197, ZNF234, ZNF467, ZNF480, ZNF623, ZNF780B, ZNF783, ZNRD2, ZNRF4, ZPR1P1, ZSCAN5A

Down-regulated or lower (300):
ABCC1, ADAMTSL4, ADARB1, AGFG2, ALDH2, ALDOAP2, AMBRA1, AMIGO2, AMOT, AMPD3, AP4M1, AP4S1, ARAF, ARF5, ART4, ASCL3, ASIC4, ATF6B, B3GALT1, B9D2, BMAL2, BMX, C13ORF41, C1QL1, C2CD5,
C3orf36, CA7, CACNB1, CALCOCO1, CAPN2, CARF, CCDC30, CCNT1, CCR10, CCZ1B, CENPT, CEP41, CFAP410, CFAP70, CLCN1, CLDN18, CLDN4, CLIC1, CLTC, CLXN, CNTLN, COPA, CRBN, CRH, CROT,
CSN3, CYB561, CYP2C19, CYP4F12, DCHS2, DCUN1D4, DIABLO, DIAPH2-AS1, DKFZP434C153, DKK1, DNAJA4, DRC4, DYNC2H1, E2F4, ECE2, EDC3, EFNA3, EFNA5, EGFR, EIF3G, EML1, EPB41L5, EPHA1, ERBB3, ERI2,
EXT2, FBLN2, FBXO21, FBXW7, FGF23, FGFR2, FKBP15, FKBP1A, FMO4, FXYD5, GABARAPL3, GAST, GATAD1, GDAP2, GDF2, GDF5, GDPD3, GGA1, GGA3, GH1, GIGYF2, GIMAP6, GLP1R, GLYR1, GML,
GNAS, GNLY, GNRH2, GOLGA8G, GOT2, GPR161, GSTO1, GTF2F2, GTPBP10, GUCY1A2, H2AC15, HARS2, HDAC3, HIVEP3, HMG20B, HOXB2, IBA57, IER3, IFNA4, IFRD2, IHH, IKBKG, IKZF2, IL36R, IP6K1,
KCNB2, KIF5C, KIFC1, KIR3DL3, KLHDC2, KRT38, LAMA4, LAMC3, LGALS4, LINC03124, LOC100093698, LOC100272228, LOC441204, LRRC49, LY6G6E, LZTFL1, MACROH2A1, MAEA, MAGI2, MAGIX, MAK, MAN1A2, MATN4, MBD3, MCC,
MCM3, MGC2752, MOSPD3, MS4A5, MSI1, MSL3, MTNAP1, MTRF1L, N4BP1, N4BP2L1, NAGLU, NDUFA13, NDUFA9, NDUFAF5, NETO2, NEUROG1, NFKBIL1, NFS1, NGF, NHERF2, NNAT, NPAT, NPFFR1, NR1D2, NRAS,
NUSAP1, OCLM, OLR1, OR12D2, OR3A1, OR5I1, OSBP, P2RY4, PAK1, PC, PDE1C, PFKFB1, PJA1, PLAAT3, PLCL2, PLEKHM2, PLIN2, PLPPR3, PML, PNMA2, POFUT2, POLA1, POLR2C, POMT1, PORCN,
PPEF1, PPP1CA, PRDM10, PRDM16, PROZ, PRX, PSG11, RAB11B, RADX, RANBP1, RBM26, RCE1, RECK, REM1, RFPL3, RGCC, RGL2, RLN1, RNF122, RNF34, ROBO4, RPAP2, RPGRIP1, RPS6KB1, RUNX2,
SAFB, SARDH, SCAMP1, SCGB2A1, SCRN1, SDF4, SEC31B, SENP2, SERPINA6, SERPINE1, SHB, SIAH1, SLC10A1, SLC19A4P, SLC29A3, SLC30A10, SLC66A1, SLC6A16, SLC7A8, SNU13, SNX13, SNX15, SOD3, SOHLH2, SPR,
SRGAP3, SSX2IP, SSX7, ST18, STAP2, SUOX, SZRD1, TBX6, TCF15, TCHH, TIMM8A, TMEFF1, TMEM87A, TNFSF18, TNR, TOR3A, TRAF6, TRGV5, TRIM46, TRIM48, TRNAU1AP, TSPAN15, TTK, TTLL7, TUBA1A,
TUBB2A, TXNIP, UFC1, VAPB, VGLL4, VN1R1, VPS11, WDR19, WDR59, WLS, WRNIP1, YIF1B, ZC2HC1A, ZFHX2, ZKSCAN4, ZNF214, ZNF215, ZNF223, ZNF358, ZNF606, ZNF695, ZNF749, ZNF768, ZNF804A, ZSWIM8
